Organism: Homo sapiens
Source: Enrichr library Proteomics Drug Atlas 2023
Set type: proteins whose abundance changes after treatment with a compound
Resource: https://www.nature.com/articles/s41587-022-01539-0

Up-regulated or higher (144):
- PUSL1 (pseudouridine synthase like 1)
- SLC25A44 (solute carrier family 25 member 44)
- COL1A1 (collagen type I alpha 1 chain)
- FAM171A1 (family with sequence similarity 171 member A1)
- NUP43 (nucleoporin 43)
- APOBEC3D (apolipoprotein B mRNA editing enzyme catalytic subunit 3D)
- TRIM23 (tripartite motif containing 23)
- RMND5A (required for meiotic nuclear division 5 homolog A)
- ANKRD24 (ankyrin repeat domain 24)
- GPN2 (GPN-loop GTPase 2)
- SNX10 (sorting nexin 10)
- PSMC1 (proteasome 26S subunit, ATPase 1)
- RANBP17 (RAN binding protein 17)
- CPN1 (carboxypeptidase N subunit 1)
- HYLS1 (HYLS1 centriolar and ciliogenesis associated)
- BANF1 (barrier to autointegration nuclear assembly factor 1)
- FAM161A (FAM161 centrosomal protein A)
- CYTH3 (cytohesin 3)
- LAMTOR4 (late endosomal/lysosomal adaptor, MAPK and MTOR activator 4)
- SLC19A2 (solute carrier family 19 member 2)
- LTN1 (listerin E3 ubiquitin protein ligase 1)
- ARL16 (ARF like GTPase 16)
- ZMAT3 (zinc finger matrin-type 3)
- TNIP2 (TNFAIP3 interacting protein 2)
- PLAAT3 (phospholipase A and acyltransferase 3)
- MGA (MAX dimerization protein MGA)
- RNF115 (ring finger protein 115)
- PHLPP1 (PH domain and leucine rich repeat protein phosphatase 1)
- PLEKHG2 (pleckstrin homology and RhoGEF domain containing G2)
- TMEM64 (transmembrane protein 64)
- GRK5 (G protein-coupled receptor kinase 5)
- RPS27A (ribosomal protein S27a)
- CCDC170 (coiled-coil domain containing 170)
- F5 (coagulation factor V)
- GPANK1 (G-patch domain and ankyrin repeats 1)
- TMEM120B (transmembrane protein 120B)
- RMI2 (RecQ mediated genome instability 2)
- SLC1A3 (solute carrier family 1 member 3)
- NRXN3 (neurexin 3)
- NPHP3 (nephrocystin 3)
- F3 (coagulation factor III, tissue factor)
- FIS1 (fission, mitochondrial 1)
- USP46 (ubiquitin specific peptidase 46)
- SATB2 (SATB homeobox 2)
- ZBTB43 (zinc finger and BTB domain containing 43)
- PPARD (peroxisome proliferator activated receptor delta)
- CCDC138 (coiled-coil domain containing 138)
- MADD (MAP kinase activating death domain)
- ASTE1 (asteroid structure-specific endonuclease 1)
- F2 (coagulation factor II, thrombin)
- AZI2 (5-azacytidine induced 2)
- KALRN (kalirin RhoGEF kinase)
- SF1 (splicing factor 1)
- MOSPD1 (motile sperm domain containing 1)
- TGFBR3 (transforming growth factor beta receptor 3)
- BCL2L1 (BCL2 like 1)
- CCDC9B (coiled-coil domain containing 9B)
- THAP3 (THAP domain containing 3)
- KCTD2 (potassium channel tetramerization domain containing 2)
- SLC29A1 (solute carrier family 29 member 1 (Augustine blood group))
- MTF1 (metal regulatory transcription factor 1)
- ARHGEF4 (Rho guanine nucleotide exchange factor 4)
- SLC6A8 (solute carrier family 6 member 8)
- SMAD1 (SMAD family member 1)
- CMIP (c-Maf inducing protein)
- SLC25A26 (solute carrier family 25 member 26)
- ATG10 (autophagy related 10)
- ERCC6L2 (ERCC excision repair 6 like 2)
- PXYLP1 (2-phosphoxylose phosphatase 1)
- FOXD2 (forkhead box D2)
- BLOC1S4 (biogenesis of lysosomal organelles complex 1 subunit 4)
- ANKS6 (ankyrin repeat and sterile alpha motif domain containing 6)
- REV1 (REV1 DNA directed polymerase)
- UGT8 (UDP glycosyltransferase 8)
- HBA1 (hemoglobin subunit alpha 1)
- RCHY1 (ring finger and CHY zinc finger domain containing 1)
- ALDOB (aldolase, fructose-bisphosphate B)
- SLC25A21 (solute carrier family 25 member 21)
- PROS1 (protein S)
- SIVA1 (SIVA1 apoptosis inducing factor)
- ZNF584 (zinc finger protein 584)
- POLQ (DNA polymerase theta)
- GPATCH2L (G-patch domain containing 2 like)
- GCFC2 (GC-rich sequence DNA-binding factor 2)
- EIF4E2 (eukaryotic translation initiation factor 4E family member 2)
- CNTNAP1 (contactin associated protein 1)
- IGFBP3 (insulin like growth factor binding protein 3)
- TIMM8B (translocase of inner mitochondrial membrane 8 homolog B)
- SLC2A4RG (SLC2A4 regulator)
- CDKN3 (cyclin dependent kinase inhibitor 3)
- ZNF616 (zinc finger protein 616)
- SUPT4H1 (SPT4 homolog, DSIF elongation factor subunit)
- LRR1 (leucine rich repeat protein 1)
- FSIP2 (fibrous sheath interacting protein 2)
- AAMDC (adipogenesis associated Mth938 domain containing)
- TET3 (tet methylcytosine dioxygenase 3)
- JOSD1 (Josephin domain containing 1)
- ZBED6 (zinc finger BED-type containing 6)
- THEM4 (thioesterase superfamily member 4)
- CFAP54 (cilia and flagella associated protein 54)
- EOGT (EGF domain specific O-linked N-acetylglucosamine transferase)
- IKZF5 (IKAROS family zinc finger 5)
- ICAM5 (intercellular adhesion molecule 5)
- PIF1 (PIF1 5'-to-3' DNA helicase)
- AKR1C3 (aldo-keto reductase family 1 member C3)
- HS3ST1 (heparan sulfate-glucosamine 3-sulfotransferase 1)
- PHF19 (PHD finger protein 19)
- ZNF518B (zinc finger protein 518B)
- LEPROTL1 (leptin receptor overlapping transcript like 1)
- EEF1AKMT1 (EEF1A lysine methyltransferase 1)
- MED31 (mediator complex subunit 31)
- COQ10B (coenzyme Q10B)
- TRADD (TNFRSF1A associated via death domain)
- ZNF799 (zinc finger protein 799)
- PIMREG (PICALM interacting mitotic regulator)
- PIAS2 (protein inhibitor of activated STAT 2)
- BTBD1 (BTB domain containing 1)
- FBXO31 (F-box protein 31)
- ZBED2 (zinc finger BED-type containing 2)
- LRRC58 (leucine rich repeat containing 58)
- ODC1 (ornithine decarboxylase 1)
- KDELR2 (KDEL endoplasmic reticulum protein retention receptor 2)
- EEF1A1 (eukaryotic translation elongation factor 1 alpha 1)
- APOE (apolipoprotein E)
- P2RX4 (purinergic receptor P2X 4)
- POLR2J (RNA polymerase II subunit J)
- SOCS2 (suppressor of cytokine signaling 2)
- ZMYND19 (zinc finger MYND-type containing 19)
- CTSC (cathepsin C)
- RCE1 (Ras converting CAAX endopeptidase 1)
- ERVMER34-1 (endogenous retrovirus group MER34 member 1, envelope)
- GPD1 (glycerol-3-phosphate dehydrogenase 1)
- MRPL33 (mitochondrial ribosomal protein L33)
- SUCO (SUN domain containing ossification factor)
- FBXO17 (F-box protein 17)
- ZBTB45 (zinc finger and BTB domain containing 45)
- DNAH5 (dynein axonemal heavy chain 5)
- ADM (adrenomedullin)
- ATG12 (autophagy related 12)
- BACH2 (BACH transcriptional regulator 2)
- BCL6 (BCL6 transcription repressor)
- NPRL3 (NPR3 like, GATOR1 complex subunit)
- ZNF761 (zinc finger protein 761)
- DIXDC1 (DIX domain containing 1)

Down-regulated or lower (148):
MPV17L2, FKRP, FTL, TANC2, CENPH, TMEM222, TMEM135, CSNK1G2, ALG8, SMARCC2, DCHS1, KLHL5, ZNF513, SYVN1, VAMP8, IFIT3, ZNF184, TPM4, HECW2, MYH15, WWOX, YIF1B, CNTN1, HMGN4, RIOX1,
ZFYVE28, DNM1L, NCKAP5L, CUL9, ENTR1, LRP6, FGGY, NECTIN3, SMOX, ALG14, LPIN1, CCDC28A, GALNT14, HOMEZ, ABCC2, TRAM2, FBXO42, MIIP, UPRT, SAXO6, ZNF594, LTBP3, SARDH, ZNF276, MARK4,
B4GALT4, TTYH3, MKNK2, DSCAM, DSE, PRDM2, CASZ1, RAB6D, SNX25, MROH6, MSMO1, STX1A, FABP6, TTC17, CCT6B, ZSCAN26, ABCC10, ATXN3, SEMA3B, FUT1, SCYL3, ALK, TRMO, TTC31, HINFP,
ADIRF, STK36, SHFL, ZHX2, SLC20A2, CRAT, DVL3, SLC27A3, PLEKHG5, TANGO2, SPIDR, B9D1, MRNIP, CAB39L, TIGD1, RHBDF1, GDF15, UBXN8, TECPR2, CMTM4, ADCY10, COPRS, POLR2M, UBE2F, ITPKA,
BRD3, RGL3, SREBF2, SIRT2, RAD52, VAMP4, ZNF532, APOBEC3F, ZDHHC20, CENPT, SNX15, IRF5, CEP85L, AASS, DOCK11, ITPRIPL1, RGPD8, ZNF543, TRIM9, MYORG, PLGRKT, SNX33, ATP2C2, ELK4, ZNF264,
TIMP3, OSCP1, SERPING1, GON7, ISL2, WWC3, TBC1D32, RNF126, TMEM184A, FARP1, CELSR3, PSMB10, MIDN, DENND10, SLC35F6, USP12, MPZL2, GNPAT, TMEM242, SLC37A4, ABLIM3, SLC45A4, INPP5J

Gene list: MRS 1754
